Organism: Homo sapiens
Source: Enrichr library LINCS L1000 CRISPR KO Consensus Sigs
Set type: genes differentially expressed after knockdown, knockout, mutation or overexpression of the named gene
Resource: https://maayanlab.cloud/sigcom-lincs/#/Download

Up-regulated or higher (241):
SAMD4A, RBPMS, SLPI, CDKN1A, CCN3, PFKFB3, EGFL6, COL9A3, MAGEA12, PPP1R15A, MAGEA1, GOLGA8A, WIPI1, AKR1C3, AMOTL2, ANKRD11, EIF5B, ATF3, NOLC1, BST2, SGCE, GOLGA8H, TFPI2, PIP5K1B, RGS5,
CXCL8, FNDC3B, SNAI2, MAGEA3, SFRP1, IFIT3, PEG10, RET, RBMS1, LYPD1, EEF1A2, MX1, EFNA1, OSBPL10, SLC39A14, SCG3, ADGRG2, DNAJC6, PDZK1IP1, DPP4, OXTR, RTCA, ISG20, HSPB8, IGF1R,
CLK3, KLF6, AIM2, NVL, KRT7, NEFM, SCUBE2, ST3GAL1, HSPB1, L1CAM, NMNAT2, SLCO3A1, TENT5A, PLLP, DNAJB1, ASS1, CXCL2, CYP26B1, TAC1, COL6A2, MYH10, PLK2, BHLHE41, SEC62, HSPH1,
PLAAT3, IER5, PLCE1, PARP12, EPB41L3, PDZD2, RBP4, MGLL, TWIST1, PROM1, CCN2, MAFB, MAGEA6, UCP2, HIP1R, TIMP4, DDX21, ACD, MAST4, SNAP25, CTSA, LGALS3BP, DNAJC1, PCSK1N, ADAMTS1,
GADD45A, IGF2BP2, HSP90AA1, WBP4, EDN3, CRISPLD2, SERPINA5, DST, FBLN2, GAS1, MVP, GPC3, CX3CL1, ITIH5, S100B, ZYX, GNAS, GAS6, RRAGC, PSMA7, PNMA8A, SYNGR3, OPTN, PIM2, STK10,
HSPA1A, NRCAM, ISG15, PAF1, FAM110B, POU2AF1, PDK4, LAMB3, CD70, ADM, THBS2, EIF3A, CRYAB, C3, IL6, IFIT1, UPP1, DHRS2, RAB29, MAMLD1, ADIPOQ, FHL2, TMEM140, QPRT, CHST11,
SCG2, ABCB1, IL1B, NSA2, CLIC5, AMDHD2, SOX10, MMD, BAMBI, CLTB, LPIN1, PPP2R2B, TUBB2B, FOLR1, NCOR2, HMOX1, PXDC1, FGF13, CHGB, MCOLN1, COL14A1, IFRD2, JMJD6, GAB2, MAGED2,
CASP10, TGFBR3, SCGB2A2, ANGPTL4, RBM34, RGS16, FBXO2, PLIN2, TM4SF1, MEP1A, NR4A1, APOLD1, NKX2-2, LIMCH1, TNFRSF10B, SERPINA1, ITM2C, RNF128, BEX4, COL15A1, RND3, FKBP11, TNFRSF17, SLC20A1, POSTN,
FXR1, IFI27, MMP1, MMP3, TMT1A, SEMA3B, CDV3, MFAP5, CTSC, EGR1, MXRA5, BMP2, PELI1, NPY1R, PIEZO2, ASAP2, NEU1, KCNJ16, CDH19, ESF1, SLC1A1, RSAD2, ASPA, GCH1, HSPA6,
DDIT3, CXCL14, FAM50A, RRAD, THBS1, TSPAN13, LRRFIP1, LAMB1, VPS37B, DUSP5, PAGE1, LPCAT1, TAF9, CCN1, GBP2, PPIF

Down-regulated or lower (242):
ACACA, ACAT2, ACSL5, ACTL6A, AHSP, ALCAM, ALDH2, ALDH3A2, ALG6, ALOX5, ALOX5AP, ANG, ANGEL2, ANKRD49, ANXA10, APLP2, APOC1, APOC2, AR, ARNT2, ATP2B4, BCL11A, CAAP1, CAPG, CCL19,
CCNA2, CD2, CD200, CD52, CD84, CD9, CDK1, CEACAM5, CHI3L1, CKB, CLEC5A, CLEC7A, CNN3, COPS4, COXFA4, CPA3, CPOX, CSF2RB, CST3, CSTA, CTNND1, CTSH, CXCL9, CYB5A, CYBB,
CYFIP1, CYP2A6, CYP4F3, CYP51A1, DBF4, DCK, DCXR, DHCR7, DLGAP5, DPYD, DPYSL3, E2F8, EDEM3, EFHC2, EFR3A, EI24, EIF1AY, EIF2AK1, ELANE, ENC1, EPB41L4B, EREG, ERI2, ESRP1, EXPH5,
F2R, FADS2, FBXO3, FBXW2, FCER1A, FCER1G, FGFR3, FLG, FOXA1, FXYD3, GAPDH, GCA, GCLC, GIMAP4, GJA1, GLB1L2, GLUD1, GLUD2, GLUL, GPX2, GRHL2, GSAP, GSTA4, GSTT1, HADH,
HAL, HBB, HBD, HEBP1, HNMT, HOPX, HP, HPGD, HS3ST1, HSD11B1, HSD17B6, IDH1, IGFBP2, IL1RN, IL7, INSIG1, IRF6, ITGB3BP, KCNMB1, KCNN4, KDM5D, KRT1, KRT2, LCK, LEPR,
LGR5, LMNB1, LMO4, LRBA, LRIG1, LRRC40, LTBP1, LTF, LY6D, LYZ, MAD2L1, MAOA, MB, MCUB, METAP1, MGAT2, MICAL2, MIOS, MLPH, MMP12, MMP9, MNDA, MPO, MS4A3, MSMO1,
MYB, MYCL, NCAPD3, NDP, NEK2, NFATC3, NIPSNAP2, NKX3-1, NMU, NTS, NUSAP1, PASK, PCLO, PCP4, PCYOX1L, PGC, PHB2, PKIA, PLEK2, PLEKHF2, POLE2, POLE3, POLR2L, PPA2, PPP1R3C,
PRG2, PRUNE1, RAB25, RACGAP1, RBM3, RDH11, RNASE2, RNASE6, RPS17, RPS4Y1, RPS5, S100A2, S100A8, S100A9, SCD, SCYL3, SDHAF3, SELL, SERPINB3, SERPINB9, SERPINF1, SGMS1, SH3BGRL, SHROOM2, SIAH2,
SLC25A14, SLC27A5, SLC37A4, SLC44A4, SLCO1B3, SMAD1, SNCA, SORD, SPINK5, SPRR1B, SQLE, SRD5A1, SRGN, SRP9, SSX2IP, STEAP1, SUCLG2, TACSTD2, TARP, TFF3, TGM2, THAP12, TMC5, TMEM123, TMEM14B,
TMEM158, TMEM168, TMPO, TMSB15A, TOX3, TPSAB1, TPSB2, TSPAN5, TYR, UBAC1, UBL3, UNC13B, USP7, WFDC2, ZBTB18, ZDHHC13, ZDHHC6

Gene set: SLC4A3
